CRCGN011_HEPG2_24H:K09
Homo sapiens, Harmonizome dataset Carcinogenome Chemical Perturbation Carcinogenicity Signatures

vorinostat 5.0 um perturbation at 24 h in HEPG2 (Carcinogenome)

Set type: small molecule perturbation
Association: gene-small molecule perturbation associations by differential expression of gene following small molecule perturbation
Measurement: gene expression by L1000 assay

Increased expression (944):
ALDOC FOXO4 POLD4 STX1A SKIC2 DNM1 LGMN HSPA1A PLA2G15 TBC1D10C MCOLN1 ST3GAL5 PRKCD STXBP1 FCHO1 HMOX1 UBE2L6 ALAS1 TAC4 CARMIL1 DFFA NCAPD2 PEX11A ABCC5 CCND3
LSR H2BC21 GNAI2 RPS6KA1 MALT1 HDGFL3 NIT1 TERF2IP CSK AMDHD2 CNPY4 PTPN1 PPP1R13B H2BC12 RNF167 STIMATE C2CD2 EXOSC4 DNAJB1 ARFIP2 CORO1A TMCO1 COG7 UBQLN2 TMEM50A
LOXL1 ZFP36 PLCH2 MAP7 MAGEH1 TUFT1 SLC25A4 TREM1 ABCF3 CYCS ATP6V1D CGRRF1 PPARD NR1H2 KDM3A BAMBI ICAM1 UNC93B1 CCDC28A GET1 EGR1 WIPF2 CYTH1 LRPAP1 INTS3
SHARPIN WDR47 KIF5C RBBP5 NUDT9 ABHD4 IQCC SPSB3 STK10 ATG2A CCDC92 MLLT11 KCTD17 COG2 KHDC4 SYP KIAA0319 GSDMB RPS6KB2 GABARAPL2 IKBKE CCDC57 CNNM4 ZNF394 TBPL1
ATP6V0B SH3BP1 TRAPPC6A UNC13A YPEL5 CRK FOXO3 ELAVL3 WHR1 RSU1 SEMA6C TIPARP ID2 TESK1 CPLX3 GPR137B ANO10 ZMAT3 TNFSF9 TCEA2 MVP KCNK1 TLR4 GFOD1 MSH5
BAHD1 TMEM40 ATG101 MAPRE3 CYP2A13 ASB6 USP20 CLEC16A LSM1 ZNF14 NDRG4 ORMDL2 PDE6D WNT11 EPN2 ABCA7 MACO1 SPEG HOXA10 CLSTN3 ADRB2 DCUN1D4 H2AC25 CRX SLC25A44
TTLL3 APBB1 CYP17A1 MAST3 PCYOX1 STAT3 GRB2 DSTN CATSPER2 EML1 TCF15 FIG4 GIPC1 CALM3 PRUNE1 CHMP1B ZNF646 FGD6 RNF170 FBXO46 CSNK1G1 SEMA3F SNAP29 PLS1 STUB1
RAB11FIP1 SSBP2 HECTD3 GM2A LIN37 PPP2R5B FAM131A ARL3 CYP21A2 AAMDC LRP10 OPLAH SSTR3 OSTF1 IFI6 EFNA3 DYRK3 MEF2D NCOA3 RGPD1 AGER MTCH1 CDK5R2 SETD1A CDPF1
TRAPPC14 NOL3 FBXL18 TSHZ2 FKBPL WNT6 GFRA1 IFT70A UCN QRICH1 LPCAT4 ZNF260 H2AC6 ZNF205 ACAD10 H2BC5 SPATS2 FASTKD5 SDK2 TTC13 MPPED2 ZCCHC14 DPH2 ABCG1 GIPR
AKAP8L HIBCH SQSTM1 GMCL1 PIK3R3 ZBP1 EMC3 CIRSR CABP1 ICAM5 CCDC71 CAB39 COG4 IRF9 TNFSF14 CYP11B2 GPR162 PAFAH2 H1-2 IER5 CBR1 DYNC2I1 EZR CITED2 ZNF224
GRN CLBA1 ZBTB48 RASAL2 UNC45A CYB5R1 NDNF ADRA2C SYNDIG1 PEX3 RUBCN SLC10A3 HPSE APBB3 TNFSF12 KHDRBS2 H2BC9 GOLGA2 SPATA7 IGFALS AMN WDR44 CDKN2D ZNG1A CLUL1
PALLD ABHD8 TRADD PI4KA NTRK1 BNIP3L HPCA RTN2 SETD3 RND1 VAMP4 TUBA4A GOLGA7 ENPP4 RAPGEF4 FABP3 AVPI1 ISYNA1 PARP6 PDCD1 YJU2B ROGDI GAS6 PDSS2 KIF3A
DHDDS UBE2Q1 ANKZF1 BCAS4 PPARG TTC33 NFATC2IP NHERF1 SDF2 CYP2R1 TAF1C RIC8A CYTH3 RNFT1-DT CATSPERH HHAT HUNK CARD10 CBX4 NFIL3 H2BC4 MON1B BORCS6 CASP9 TUBD1
CSRNP2 UBE3C GNL1 AARS1 IGFBP3 CELF3 DPF1 PHF1 MATCAP2 FAM110D TMUB2 HEXIM1 RNF25 EFHC1 DTX2 ALX3 ATP6V1E1 TTBK2 CDR2L ZMIZ1 UFD1 CLPTM1 SEPTIN5 ASH2L CAP1
CEMP1 ADGRD2 AP5Z1 ATP10D ACOT13 SMAD6 POLG2 SLC8B1 ADGRL1 SHC1 RNF5 GJA1 ABHD11 ZDHHC11B KIAA0040 TM6SF1 THAP3 HCK MNAT1 SLC2A6 RABGEF1 ZDHHC13 SIN3B NPRL2 BBS7
SIRT7 TRAFD1 ATP1B2 UEVLD ZNF768 ARID5A KCNK10 ARID5B ROM1 ATOSB TOR1B PRR14 PLPPR2 SUSD4 MBD1 DKKL1 AKR1C3 PLA2G7 COLQ HPCAL4 IFT140 EPHX1 HSPA1B DZANK1 DHX16
UBE2W RAB29 ADGRF1 NEU2 SIRPA SOWAHC EDC3 BBC3 HPS5 SF3B4 SLC19A3 ARHGEF3 DLGAP4 PPP6R1 MAPK8IP2 ARAP1 CPLANE1 MUC13 WDTC1 ARF3 TMEM208 TM9SF2 STX7 MAF ELOVL4
SIK2 TUSC2 BBOX1 SS18 PIGH DOHH YBX2 TSPYL2 USP7 RASA4 MAPK9 AGAP2 TCFL5 VEGFC TARS2 DOK4 NEDD9 PBXIP1 ISG20L2 ZNF696 IL11 YIPF5 TMEM14A PSMD4 WDR19
OSTM1 SLC27A6 GNB5 RCE1 TSPYL4 CROT NYNRIN MEF2B ATF7IP2 SGK1 AOPEP LAMA5 GCDH TSPOAP1 TRMT1L TOP6BL CD2BP2 ZNF362 SLC9A5 CACNA1B CAPN5 RBKS EXOC3 FBXO2 OCEL1
ALKBH4 SREK1IP1 KCNJ4 MXI1 SPCS1 HS3ST2 GPAA1 PDCD6 ZNF212 OLR1 SPATA2L DMTF1 NDRG1 PRKACG SCARA3 PXMP4 PMVK PAOX INTS5 PPT2 CCDC68 HLA-E HECA MDFI BUD31
NXPH4 SLC50A1 CYB561 DSE CMTR1 MRNIP ZBTB22 ULBP2 RNLS FOXC1 GLCE FKBP1B WNT10B PCDH1 STOM PLEKHH3 KRT3 L2HGDH MRAS KDM5A NPTN PAFAH1B2 CEBPZ OSGIN1 TRIM62
STEEP1 H2AC7 TMSB10 ADAMTSL2 LNPEP BEX3 TOM1L2 DOCK3 HERC6 DAPK3 FGF3 ZNF506 GAL3ST4 SUGP2 BBS10 DDX10 TAOK2 ADARB1 KCNQ4 TBKBP1 NFKBIL1 PFKFB3 SPSB1 RAI14 ATG4B
CDK10 OSGEPL1 CHST12 TBXA2R FAM246A ARPP21 GDI1 GRM3 CASP3 NPHS1 IL10RA ABCB9 PTP4A3 CABYR SNN ZSWIM8 GLO1 LCMT1 RARA PPP1R16B DOC2A PPP1R11 FDXR ASAP3 DCAF10
SPEF1 DNAH7 MYL10 SCN2B ZKSCAN1 ZNF79 PRELID3A AKTIP KCNJ5 GABARAPL1 MUC3B ERBB4 STAT1 KATNIP NOSIP PDZD7 RUSC2 ACBD4 MYL6 SLC25A20 NPL MINDY2 CHMP5 POM121 LRP2
CRYZL1 SCN9A CTSB PARG TDRKH KLF7 CDK9 ABI1 PDE1B KCTD5 PHF13 CACNB3 PSMD9 TPPP TMEM127 ADA CORO2A CSNK2B EXOC2 NGB UBN1 FOLR3 PDCL SERPINI1 SYT12
H2AC11 DRC11 RNF122 EGF TNFAIP1 TMEM50B MSI1 NDEL1 FRMD4B SAP25 HINFP KANK3 DOK7 PICK1 CACNA1C TLE6 VPS33B JAG1 CACNA1A CFB PRKAR2B PHAF1 ZNF611 UBXN7 SCGB1D1
BBS4 PINK1 EFCAB14 COPB2 ADIPOR1 FBXL15 CORT ZER1 NGF CIB1 CCN5 TNFRSF13B FBXL6 SSH3 TYW2 DACH1 HSPA2 TFRC GABRB1 GLB1L FRMPD4 TMEM59L TPMT NSG2 BMPR2
HABP4 SLC35E1 VAMP8 PTAFR SLC6A3 CHD6 WIPI2 SAXO6 ZFC3H1 SMG6 RASA4B NDUFAF7 CALCRL RAB6B SIGIRR NDUFAF5 GNAL ZKSCAN5 SNAPC2 ZNF444 TACR2 BET1L CCNA1 AAGAB STK38
SLC46A3 TSPY2 GRAMD4 PIAS3 PLEKHB2 GAK LDAF1 TEX11 OSBPL2 SKAP2 TMEM35A DNAJB5 NAGK OBP2B CEP131 IFT38 THSD7A CRIPT CDKN2B UBXN1 SACK1E DNAJA2 FUT7 KIAA0513 MAMLD1
HRH3 BNC1 SERINC3 ADGRG1 AKAP5 TIMP2 ATP13A2 ARVCF EVX1 MED7 CCHCR1 DCAF6 TRIM11 HSFX2 NPC1 NTAN1 FBLN2 CROCC PATJ ADCY9 MAN2C1 RB1CC1 RND3 RBM48 SEMA4A
ASB8 ITGAX PLK3 TPST2 AP3B2 MAPK4 TBX4 TTC1 ULK1 CAND2 FAAP20 CACNG3 TUBG2 ADRA2B VPS45 FXYD7 RER1 METTL2A BTBD8 ZC2HC1A NMT2 MYO9A SYF2 TRIM45 FNDC8
IL3RA PNRC1 CBX7 SEPHS2 NEUROG1 FURIN USB1 GIN1 DCTN2 NME8 WNT5A NFS1 TKTL1 IRAK4 LSM14B PAIP2B REM1 NAB2 GPR25 THRA GTF2A2 RAB3A SLC22A17 GDAP2 UBE2H
SLC35A3 PRMT7 KLHL24 GCC1 TEAD3 ACTR3B BCAT2 DDX27 OSMR ERCC2 RBP3 GUCY1A2 MAFK LRCH4 TNFRSF14 TBCCD1 VPS9D1 ANKHD1 KLHL27 PPM1D NPIPB6 SLC6A7 MRTFB EIF3I SP140
ZNF257 IZUMO4 HOXB1 ARPC2 SLC12A4 KCTD13 GSK3B B3GALT4 PCDHA9 TIMM10B NMRK1 MAPK8IP3 FGF5 SF3B5 FSTL3 VIPAS39 GNS DAG1 DLX4 RGL4 SIX1 RTF2 CHRFAM7A FAM107A ZNF500
PARD6A ABHD18 IGF1R FBRS NDRG3 DNAAF8 GOLGB1 MYO5A DNM2 LRRC1 SH3GL3 LILRB5 KLHL26 AMPD2 DHX57 EPAS1 RTL8C ACKR3 PLPPR4 IFT88 ARMCX4 HDAC7 OFD1 MYF5 TCEAL9
HBEGF JAG2 PRKCI BMP7 CARD14 MAPK3 OTUD3 GALNT8 TRAPPC10 PSG5 PSMD2 EID1 TUT1 DDN ANO3 TFCP2 LMAN2L MYLIP PLEK ARL4C RBM6 LRRC36 TCF7L1 TPD52L1 PRKG2
RIPK1 SPTLC2 TRHDE LTA PAWR RNF34 SPAG8 ACTL8 TRIM36 INKA2 TRPS1 UNC119 PRDM8 KIF3B GABRA2 POP5 CCRL2 BCAM RASL12 HIC1 MAP1LC3B ABI2 L3MBTL1 IPPK ETV7
KIF3C H2BC17 TIMM17A MAGEA9B MCL1 VPS11 ARPC5 RSPH6A TBX1 INSM1 MOCS3 SRGN SALL2 TTLL7 LTB4R POFUT2 NDUFB5 DHX40 DYNC2LI1

Decreased expression (559):
PPP2R3C, RPIA, PSMG1, KEAP1, PGM1, PLK1, SLC5A6, UBE2C, CD320, ETFB, FOSL1, TCTN1, HMGA2, PCBD1, PLOD3, ADI1, PCCB, CDK4, TLCD3A, CCDC86, PUF60, CCNA2, LOC124907782, SLC25A13, SUV39H1,
CNDP2, STAP2, DERA, CDKN1B, TIMM9, SLC35F2, BDH1, POLE2, MRPS16, DCTD, NFKBIA, TRIB3, RAP1GAP, HEATR1, ECH1, RRAGA, SOAT2, PCK2, HSD17B11, PLEKHJ1, LRRC41, SACM1L, CCNB2, ITGB5, MAPK13,
SCCPDH, GDF15, NNT, SQOR, FOXM1, TMEM109, ELOVL6, CTSL, MRPL12, APOA2, POLR2I, IGF2BP2, DSG2, FIS1, B4GAT1, COPS7A, NUP85, PHF2, HAT1, CDK1, MYBL2, MTR, PROS1, SRMS, SPAG7,
ANXA7, NUP88, CRYZ, TOMM34, DHRS7, LPGAT1, GNAS, DECR1, AURKB, GLOD4, TSPAN4, SPAG4, IGFBP1, LDHD, CLEC11A, EXOSC8, TSPAN6, GTPBP8, MTF2, CDC20, HMGCS1, TMEM97, DCK, TCERG1, TEAD4,
IPO5, CRTAP, CHEK1, MRPL39, WASHC4, MGST2, TATDN2, LSM6, ENOPH1, GNPDA1, C5, SERPINF1, PAICS, ITIH2, S100A4, PYCR1, SLCO1B3, TFDP1, LSM5, PGAM4, POLE, ASGR2, MICALL1, RBM15B, AZGP1,
APOB, ITGAE, ZNF274, PPP1R14B, ZBED1, NCK2, SRPX, FBXO7, SELL, LMNB1, ZZZ3, DAZAP1, FBXW4, ANXA6, APOH, COL6A2, AHSG, CARS2, HADH, PARP4, SERPINC1, BNIP3, PPP1R8, GTPBP6, MRPS2,
PIMREG, SERPIND1, CHURC1-FNTB, GBE1, IFRD2, SEPHS1, SERPINA7, TPM1, MYO5C, BAZ1A, WDR12, IDE, AURKA, SERPINA1, DEPDC1, MIA, USP13, CHPT1, SPDEF, KIF15, ACOT2, DEAF1, CDC25A, PSMA3, VCAN,
HMGB1, COL18A1, SORD, FXN, NGRN, TLE1, DLK1, ATF5, AMBP, TTC19, MYLK, TNFRSF21, USP22, LSM7, ACAA1, HPD, CD99, PMF1-BGLAP, CNPY3, FAM216A, UTP20, NSMAF, MRPL19, SYPL1, ASPSCR1,
MAPK6, PXMP2, MZT2A, USP11, HSPD1, EI24, ERO1A, MCM5, TMED5, MAK16, NMT1, SNX10, KIF14, APOC3, IRAK1, SLC35A5, MELK, HNRNPM, TIMM13, HLA-DRB4, SLC35B1, MZT2B, CCNJ, DTYMK, URB2,
ANP32B, RNF144A, ADORA2B, UFC1, PSAT1, CASC3, MCRS1, ACOD1, MAPK1IP1L, PIGK, FBXO5, CMPK1, ARHGDIB, MLST8, VGLL4, ORM2, TSEN2, LARS2, LSM12, ARSL, PHF11, SCRN1, RPS4Y1, AGMAT, HPN,
SHMT2, MRPS7, CST3, MCM3, XPO7, TIPIN, ANAPC1, WDR43, GALE, CHAD, ASGR1, CTDNEP1, ITIH3, CSE1L, FCGRT, REEP5, SNRPA, SELENOW, LAP3, F5, STAT5A, CENPA, CDT1, TTR, SPC25,
GYG2, APOA1, KIF11, PSMC1, GPR15, ERBB3, SLC6A1, MBNL3, MTHFD2, RFC3, ALDH5A1, IGF2BP3, PHB2, NUDT15, PEBP1, BIRC5, ALX1, FMOD, GAMT, SENP6, ABCE1, PPP4R1, ABCG5, PARP2, NAA15,
MRPL3, ESD, NUP54, CEP170, DLGAP5, PRDX4, NCAPH, MACROD1, RANGRF, S100A13, OXA1L, RAB11FIP2, PCOLCE, SKA1, PFAS, NIT2, NEK3, POGLUT1, RCN1, SAA4, ABL1, MGMT, ARHGEF6, LRIG1, RBFA,
G6PC3, THOC1, GRID1, LYRM1, PFKL, NME4, SCUBE2, CTNNBIP1, RBX1, FGFR4, GAS2, CX3CL1, STAG2, PUM3, SLC25A10, XRCC6, SLC27A5, NR2F6, IFNGR2, ABT1, FGG, KYAT3, USP39, SLC43A1, LRP3,
BGLAP, PEG3, PTBP1, GNG5, KIF4A, MXRA8, MAPKAPK5, FCN1, ZMYND11, FDFT1, PHF10, SMIM10L1, MRPL23, NES, F9, LRRC40, SERPINA4, WDR77, FAIM, SNX17, SREK1, CCT3, UBE2E1, CYBRD1, PSMB10,
IBTK, PHC2, ERLIN1, NENF, COL5A1, PPIC, SSRP1, MYD88, NID1, RCC1L, FHL2, SOX5, CNOT9, YBX3, CEBPA, STEAP1, ATAD2, NT5DC2, A1CF, MRPL24, ZNHIT6, MCM7, AKR1D1, NDUFC1, GTSE1,
TTK, XKR8, MLPH, STX18, TF, CENPE, APOBEC3A_B, SHCBP1, TACC3, MYDGF, SERPINH1, SCMH1, AIMP2, PIH1D1, SYNCRIP, KIF18B, CRYL1, SLC2A2, UGT8, C1QBP, C8A, PLK4, NDUFB2, RPH3AL, CPB2,
MUC16, MRPL42, FBF1, KDM7A, CLN6, NPM3, AEBP1, ANAPC10, CDK2AP1, COPS3, CMAS, SOX4, HNRNPA2B1, IFIT2, GYS1, SPARC, RCBTB1, SUCLG2, RTRAF, FGA, CKAP2, PSMB6, IGF2, ZC3H14, LANCL2,
DPP3, CPOX, SMARCB1, FOS, TNN, CLDN16, DNAJC9, NID2, PATZ1, MYL3, NCAPG2, MCMBP, TKFC, SIGMAR1, EMILIN1, SPDL1, DNMBP, TTF2, PTX3, THYN1, HNRNPA3, GLB1L2, CA5A, P4HA2, RIOX2,
SLC22A1, CCT7, NLRX1, KANK1, NLE1, DBF4, XRCC5, MYL1, TGFB1I1, SSH1, RBM10, CHAF1A, KLHL21, ERBB2, MAGEA2B, ATIC, PLOD1, ADSS2, SMCO4, WEE1, SH3TC1, MAGED4B, ASPM, SMARCA4, NUBP2,
RAN, CYP7A1, CSAG2, ARL2BP, TPM3, CCND1, FOXN3, IGHMBP2, PSMC3, ELSPBP1, VBP1, SGPP2, POLR3E, RBM26, SMN2, TCEAL4, ALG5, MEX3C, HMGB2, HACD1, BORA, ACYP2, RPP30, MMP8, PMS1,
HBZ, CDCA3, CPNE2, TDO2, DCP2, SYNE3, GPN1, ARHGEF10L, TP53, NUP37, MBL2, ORM1, MBNL1, PCBP1, EPB41L4B, TRMT13, DHX30, WDR18, MAP4K4, QTRT1, APOM, SEC61A1, COMT, RCL1, PHKA1,
UXT, SLC20A1, PLA1A, FADD, THOP1, ZNF672, HHEX, OGFOD3, ELAC2
